ACAP3
Homo sapiens, Harmonizome dataset CM4AI KOLF21J CRISPRi Gene Perturbation Atlas

ArfGAP with coiled-coil, ankyrin repeat and PH domains 3.  (NCBI Entrez Gene Database, 116983)

Set type: gene perturbation
Association: gene-gene perturbation associations by differential expression of gene A following perturbation of gene B
Measurement: gene expression by RNA-seq

Increased expression (218):
AKR7L, LRG1, TUBB1, PBOV1, GPR22, ADGB, BIRC7, BSX, NOTUM, EDDM3B, LYVE1, KCNJ5, ZNF560, FBXL8, ADGRE3, IGFL2, SPINK6, CD163, DCAF4L1, FOXA2, SERPINE3, DRICH1, MOGAT2, UMODL1, FGF6,
FGF7, SMCO3, GPR78, FAM81B, TWIST1, OR51A4, RBP3, TSSK1B, XAGE3, KIAA1755, CSNK2A2IP, KCNE4, CPB1, MEIKIN, DLL4, CRYGN, ATOH8, CPLX1, TMC2, AIPL1, ZC3H11B, SLC5A1, LOC114841035, AVPR1A, LTB4R2,
PNLIPRP1, PLN, DNAAF1, SPATA31C1, PKD2L1, PROC, PIRT, ARX, SEPTIN14, EIF2S3B, PRR20G, CPNE8-AS1, ARMH2, UBE2L5, DEPP1, LOC112694756, H1-6, ACP3, IRAG2, RDH8, WNT16, GOLGA6L4, TRIM63, CAPN14, FOXD1,
IL12RB1, RS1, SYCP2, TMPRSS11F, TNFRSF13B, MEOX1, PGC, MYOT, DOK2, PRG4, PLEK2, FMR1NB, PGA5, C7, C7orf57, SBSN, GSC, SLC6A2, BTNL9, MAB21L1, C2CD4B, HCLS1, LMOD2, KISS1, P2RX3,
KIAA1210, FBXO40, CPA4, SLC6A12, NIPAL4, HHATL, QNG1, CYSLTR1, LCN2, IL21R, CAMK2A, WFDC1, TRADD, IGF2, KLK3, ASTL, EFCAB12, SERPINB2, BHMT, MEIS1, ARHGAP40, ETV3L, DKK1, C22orf31, SH2D1A,
TCAP, PSG8, CHRNA6, HLA-DOB, PRR35, CPA1, TPPP3, SVOPL, GPR68, PENK, SLC36A2, TBC1D28, ANKRD2, TRPM2, MAPK11, TRPM8, PF4V1, AQP1, FUT5, CYP2C19, ESAM, GPR50, ZMYND15, SCGB1A1, FOSB,
ACKR2, A3GALT2, LCNL1, CSTA, PASD1, MMP12, GPRC5D, TCF21, IGFBP7, CH25H, ARHGAP20, TTC36, OR56A3, NXNL1, CD19, NOS2, XPO7, GFUS, PLOD3, ZNF700, IL17RD, C5orf58, CD164, COLEC10, PCDHGB6,
GPER1, SSC5D, RAB30, CIZ1, DACT2, SATB1, UPF3B, TCFL5, ZNF837, CSRNP3, CCDC27, F2RL2, GDPD3, CITED4, AVEN, ENTPD3, MOS, INHBC, ASIC2, OR56B1, KRT86, DDX18, ANKRD44, C19orf44, P2RY1,
CIT, TMEM147, SART1, C18orf32, RHPN2, ZNF862, TIPE3, ENDOV, ADCY8, CGAS, IRAK4, PEX5L, ZNF518A, RARA, SETD2, ACSL4, ZNG1C, NOCT

Decreased expression (111):
MCHR1, PCDHGA12, ST8SIA4, SMCO2, DNAH1, ANGPTL7, OPN1SW, RGPD5, LRRC38, TSKS, RTN4RL2, SERPIND1, CPO, DPEP3, ZNF804A, IL18R1, HLA-DPA1, PAPOLB, TLR7, ZNF575, PCDHB10, UPK3A, PI15, ENTHD1, TNFRSF6B,
ZNF468, CA1, TRIM72, GLRA3, MAGED4, NACAD, HSD17B13, HSPA1L, C6orf163, SV2B, CXorf58, C11orf42, GLIPR1, WFDC6, GPR150, FAM8A1, MAMLD1, DLEC1, CXCR2, EFNA1, RNF146, RAE1, PLXND1, RBM33, HMMR,
ZNF554, ASB7, WNT5A, STARD8, PLAC8L1, ZDHHC7, NR5A2, STAR, INSL3, EFHC2, SNX12, SDF4, PHIP, ZNF470, PRAF2, ARG2, PKHD1, HEATR5B, AHSP, FHOD3, FEZ1, MRRF, TSSC4, CRIM1, DPP9,
CCDC28B, DENND4A, L3HYPDH, ECEL1, SARDH, CNDP1, C16orf95, AAK1, ARHGAP42, VIPAS39, ZBTB6, TADA3, ERICH5, RHOV, PLAC8, MOK, TIMM8B, LMNTD2, KCNIP4, TSPEAR, NOC3L, ABCF1, ALDH6A1, KPNA5, DDHD2,
TRIML2, ZNF629, STX12, PDK3, LSG1, SENP5, C1orf94, HSP90AA1, H2AJ, WIZ, RPF2
